Foxa2 KO mouse GSE19204 sample 2166
Mus musculus, Enrichr library Gene Perturbations from GEO

Study: GSE19204
Set type: genes differentially expressed after knockdown, knockout, mutation or overexpression of the named gene
Resource: http://www.ncbi.nlm.nih.gov/geo/

Up-regulated or higher (432):
Clu Egr2 Sprr2a2 Cfi Rab44 Fgr Gbp2b Spc24 Cideb Ccl24 Itgax Prss16 Spink5 Slc15a3 Chi3l1 Dnase1l3 Slc7a8 Clec4a2 Myo1f Tnfsf9 Mgl2 Clec7a Cxcl13 Gatm H2-Q8
Slc26a4 Gfi1 Pkhd1 Ncf1 Slamf8 Calcr Ren1 Slc2a2 C6 Tk1 Polr3gl Fpr1 Sash3 Dlgap5 Gpr68 Klra3 C2 Cxcr6 Ckmt1 Oasl2 Kif22 Kcnn4 Gpr65 Ccr9 Ccdc88b
Csf2rb2 Sprr1a Areg Trav9d-3 Cd300ld Rag1 Zbp1 Slc23a3 9530053H05Rik Il31ra H2-Q7 Cldn2 Gbp10 Tifab Slc16a6 Serpina11 Pdcd1lg2 Pla2g4c A630081D01Rik Alox15 Spi1 Fcrl2 Lrrn4 Misp Cotl1
Nlrc5 Serpinb9b Fcer1g F5 Thbs4 Slamf9 Moxd1 Ang3 Zfp385b Arg2 C3 AB124611 Serpina3n Foxa3 Fcgr2b Tbxas1 Ncf4 LOC100505027 Slpi Slc7a2 D6Ertd527e Slc5a9 H2-Eb1 2610318N02Rik Pld4
Cd300lf Slamf7 F7 Mapkapk3 Dok2 H2-DMb2 Naip5 Retnla Ca6 1600010M07Rik Evi2b Clec4n Hcls1 Clec5a Ctsk Capn9 Sprr2a1 H2-Q6 Treml6 Tnfrsf9 Gbp6 Orm2 Spo11 Ccr1 Ms4a6d
9830166K06Rik Cacna1f Lpxn Cxcl10 Chst13 Ms4a8a Arpp21 Dcstamp Naip1 Cd300lb Ccl11 Apol9b Cst9 Duox1 Prnd Igkv15-103 Msr1 Bcl2l15 Il6 Kif18b Selp Duoxa1 Pigr Cldn4 Wfdc17
P2rx1 Ldhc Dynlt5 Tmed6 P2ry13 Mpzl3 Ang4 Ocstamp Mybph Ces1f Orm1 C1qc Lrcol1 Ccr3 H2-Ab1 Matcap2 Ctsw Il1rn Pla2g7 Timd4 Cxcl2 Cd8a Cybb Tfec Rragd
Pdcd1 Nsg2 Gvin1 Lin28a 9430012M22Rik Klk10 Cxcl1 Alox5 Clca1 C4b Igh-VJ558 Pglyrp1 Oas1a Oas2 Rnase2a Nkg7 9030622O22Rik Ifi27l2a Mgam Il2rb Ciita Septin3 Lcp2 Irgm2 BB045044
Gzmb Hmga2-ps1 Cd8b1 Mlana Ncr1 Nfil3 AU015836 Ptcra Tnfaip8l2 Pira2 Isg15 Oas3 Ddx4 Corin Pkib LOC100505168 Atp6v0d2 Rgs1 Fhad1 Guca2a H2-DMa 9330175E14Rik Tm4sf5 Arg1 Asb11
Slc30a2 Ccl8 Gzma Ms4a4c Clec10a Emilin2 Serpina3g Cd209a Celsr1 Sema4a Itln1 Fetub Slfn2 Slc5a1 Itgb2 AU018091 Syn1 Tmem213 Col6a5 Sdf2l1 Ccl22 Ube2c Mybpc2 S100a4 Ccl9
Clec4b1 Uhrf1 Aadac Prmt8 Fcna Pirb Jchain Nckap1l Prg4 Padi2 Pbld2 Ptgds Nuf2 Cyp4f18 Cd209d Cd68 Saa2 Greb1l Ccl7 Ltc4s Adgre1 Cfp Chia1 Adtrp Naip6
Gata1 Saa1 Il1rl1 Naip2 Gbp8 Lemd1 AI607873 Ros1 Prg3 Lilrb4a Serpinb2 Saa3 Pbk C1qa Cd200r1 Myo1g Sla Birc5 F10 Rprm Gpx6 Il33 Ahnak2 Timp1 Muc5b
Malt1 Klrg1 Tnfrsf18 Olr1 Tff2 Cxcl5 Cd274 LOC381765 Acp5 Igtp Il1r2 Cd5l Gpr35 H2-DMb1 Mt1 Il4i1b Ccl17 Chil4 Adam8 Gda B3gnt7 Slc6a20a Lypd6b Ctsl Ch25h
2900002J02Rik Ivl Gm9706 Sfn Batf3 Cybrd1 Cst7 C3ar1 Akr1c19 Itgae Vmn2r26 Fxyd4 Muc5ac Rimkla Stac2 Slfnlnc Gm3579 Folr2 Dntt Adora1 Kng1 Fcgr3 Cdca8 Il4 Dclk1
Rasd2 AI043046 C130050O18Rik Prg2 Bcan Alox5ap Gja3 Gfi1b BC147527 Chst4 Siglece Adcyap1 Fcgbp Oasl1 Selplg Coxfa4l3 Bst1 Aqp9 Slfn4 Pstpip1 Pla2g5 Gdpd2 Panct2 Csprs AIM1
Mcpt2 1700091H14Rik Il13 Tbata Epx 5830462P14Rik Ffar2 Mmp12 Apobr Mpzl2 Padi4 Spp1 Thy1 Apol11b SIGLEC5 Cyth4 Ly6i Trim29 H2-T3 Trgv3 Wfdc21 Tgtp1 Retnlb Lcn2 Klrb1a
Adora3 Scin Tyrobp Ccr2 Me1 Cxcr3 Gpnmb 5830444B04Rik Cxcl3 Ccr5 Prtn3 Aqp3 Pira1 Clec4a3 Cd209e Upb1 Ahsp Chil3 Mucl1 Nfkbie Ccl3 Agr2 Fcgr4 Naaladl1 Ncf2
Fbp1 Aurkb Zfp874a Psmb9 Irf7 Il13ra2 Cd14

Down-regulated or lower (168):
2210019G11Rik, 2410004I01Rik, 2610019N06Rik, 2900019E01Rik, 4122401K19Rik, 4833411I10Rik, 4932441J04Rik, Grp, 5930427L02Rik, 9130015G15Rik, A330076H08Rik, A330102K18Rik, A330106F07Rik, A430081F14RIK, A930037O16Rik, AA409587, Abca5, Ace2, Acoxl, Acta1, Adamts20, Adipoq, Agtr2, AK129341, Amy1,
Ankrd34b, Apela, Arhgap20, Arxes1, Asgr1, Bbof1, BC005561, BC022960, BC030870, Bex2, Ca8, Catspere2, Ccdc3, Cckar, Cldn8, Clec12b, Crlf1, Cth, Cthrc1, Ctxnd1, Cyp2c23, Cyp4f15, D14Ertd24e, Dhtkd1, Dnaaf11,
E230008J23Rik, Ear1, Efcab7, Elapor1, Elapor2, Enkur, Entpd3, Fabp1, Fam184a, Fgfbp1, Fmo3, Foxa2, Ftx, Gdpd3, Glb1l3, Glmn, Gm10461, Gm17066, Gm19439, Gm19990, GM20245, Gm38403, Gm3892, Gm5148, Gm6297,
Gm6860, Grem2, Grhl1, Gsdmc4, Gsta1, Gsta2, Gsta3, Gstz1, Hamp, Hmgcll1, Igfbp2, Iqcg, Iyd, Kcnc2, Krtap17-1, LOC100503057, LOC100505066, Lrrn3, Lrtm2, Macc1, Cblif, Mir100hg, Mkrn3, Myh1, Myh2,
Myh7, Myl1, Mylpf, Myo16, Myot, Nap1l5, Ndnf, Nnat, Nphs2, Nxph3, Pcdh17, Pcdhb9, Pgbd5, Pgc, Platr22, Plce1, Plekhg4, Pm20d1, Pnliprp1, Ppp1r1a, Ppp1r3e, Ppp2r2b, Prdm8, Prkag3, Prss22,
Pvalb, Rassf9, Rbm46, Rcan2, Rgs17, Sema4f, Serpina7, Slc16a11, Slc17a2, Slc22a19, Slc35d3, Slc35f3, Slc4a5, Slc5a8, Slco5a1, Smarca1, Snap25, Snx31, Spink4, Sstr2, Sult1d1, Tafa1, Tex15, Tmem121b, Tmem178b,
Tmem59l, Tmigd1, Tnnc2, Tnnt3, Unc5d, Unc80, Vip, Wif1, Wnk3, Wnt10b, Ythdc2, Zfp182, Zfp354b, Zfp458, Zfp57, Zfp600, Zfp711, Zmat4
